# propidium iodide-5803

Organism: Homo sapiens
Source: Enrichr library Old CMAP
Set type: genes differentially expressed after treatment with a drug or compound
Resource: http://www.broadinstitute.org/cmap/

Up-regulated or higher (100):
CACNA1D, SAYSD1, CD74, HIC2, ATG10, SHOX2, TNFRSF25, COL9A2, KYNU, OR2F2, SMURF1, THSD4, CD58, CCR4, TGFBI, RPL35A, GSTT2, FUT6, HLCS, CYP39A1, ZNF214, ITIH2, CFHR4, DAGLA, FLJ11292,
INSR, DZIP1, MED25, RASAL2, MTSS2, AFDN, GPATCH4, ALOX15B, ATF7IP, CD101, NFKBIB, RABGAP1L, LAMA2, FAM106A, EDIL3, ZC2HC1C, SLC5A2, MYO9B, ADORA1, PID1, ARTN, HNF4A, FOSL2, DSCAM, LOC100287076,
BTRC, BRF1, PDE4A, ALPK1, HPCAL4, CHN2, TASL, SNAPC5, ZNF224, GATA3, GRWD1, MLLT10, BCL11B, APOF, HOMER3, PODNL1, CLCN2, NRP2, PAFAH2, SLCO1A2, GADD45GIP1, LRRFIP1, PPP2R2B, KCNAB1, ACRV1,
GUCA1B, PTTG2, CD3D, KMT2A, ADAP2, C11orf16, DKFZP434C153, ARSL, BMP7, FGF5, VPS45, ATXN7L1, MTMR7, PURA, PTPRB, ARMCX2, AKR1D1, TBX1, INA, SLC35D1, PLP1, MMP17, ANP32A-IT1, TLR1, ARMCX4

Down-regulated or lower (100):
MARCHF3 ABCA7 ABL2 AEN ALKBH4 APH1B ARHGAP24 ART1 BCL2L10 BGLAP C1orf105 CCNO CDK6 CDKL3 CEP170B CHRNA9 CIAO3 CLCA1 COBL DNAJA4 ELP6 FAM53B FANCC FBXW7 FGF23
FKBP5 FUZ GREB1L H1-3 H4C4 HIVEP3 HOXA1 IFT70A IFT81 IL1RAPL2 IL6 ISYNA1 ITK KRT6A KRT9 LLPH LOC100286895 LYRM9 MILR1 MNX1 MT1M MVD MXRA8 MYLIP MYO1D
NAB2 NBEAL2 NOL10 NPIPB3 NTF3 NTSR1 NYNRIN OR12D2 OR1D2 PACS1 PAQR5 PARM1 PC PCDH17 PCOLCE PCOTH PHC1 PXMP4 RHOBTB2 RNF122 RNF125 RNF39 SCGB2A2 SDC3 SERPINI1
SNTA1 STRA6 SULT4A1 TCEAL2 TCTN2 THRAP3 TICAM1 TLR2 TMC5 TMEM8B TOM1 TRPV6 TSPAN2 UGGT1 USB1 VASH1 XDH XRCC3 YY2 ZFHX3 ZNF276 ZNF41 ZNF423 ZNF492 ZNF557
